DGCR8
Homo sapiens, Harmonizome dataset CM4AI KOLF21J CRISPRi Gene Perturbation Atlas

DGCR8 microprocessor complex subunit. This gene encodes a subunit of the microprocessor complex which mediates the biogenesis of microRNAs from the primary microRNA transcript. The encoded protein is a double-stranded RNA binding protein that functions as the non-catalytic subunit of the microprocessor complex. This protein is required for binding the double-stranded RNA substrate and facilitates cleavage of the RNA by the ribonuclease III protein, Drosha. Alternate splicing results in multiple transcript variants. [provided by RefSeq, Jun 2010] (NCBI Entrez Gene Database, 54487)

Set type: gene perturbation
Association: gene-gene perturbation associations by differential expression of gene A following perturbation of gene B
Measurement: gene expression by RNA-seq

Increased expression (229):
GPC5, S1PR1, FAM167B, CHRND, ACTG2, SLC46A1, SPAM1, TXNDC8, MAGEA4, FOXA1, SH2D5, JOSD2, CD7, SLC22A25, OR8D4, PCDHB13, IFIT1, CAPN14, MICAL2, DPF3, FAM153A, CES3, IL4I1, FCGBP, OR2AG1,
CA3, PRODH, LCN12, NCCRP1, TMCO5A, B3GNT8, DIO1, CLCN1, RSPH1, C16orf89, SLC39A5, ZNF233, OR2AG2, SHC2, LMO2, RCSD1, SLC16A8, ASB17, FCRL5, FBXO4, GIMAP1, IKZF3, SPMIP10, CFAP210, H4C1,
DENND2B, NECTIN4, PHF24, GNGT2, ALDOB, GBP7, USP6, TEKTIP1, CFAP299, NUDT4B, ADAMTSL4-AS2, RPS21-DT, LIPT2-AS1, DUSP13B, TMT1B, C19orf85, MDFIC2, SHLD3, CFAP73, PLEKHA2, SEMA4F, LGSN, GPR132, TAS1R1, PPM1M,
GTSF1, RGS21, MS4A13, C1QTNF2, LYLDT1, ASIC4, DYNAP, TUBA4B, TMPRSS6, TMPRSS5, NEURL2, RASD2, PCP4L1, BST1, KHDC1L, PKHD1, STAC2, ZNF25, ABTB1, ANKRD31, ZNF841, SLC30A10, VTCN1, BEAN1, WBP2NL,
DEFB134, RNF207, SULT1C2, VWF, SLC51B, PARP15, DNAJB7, LGALS12, HSPB2, KISS1, FRAT1, CD53, CH25H, CCDC152, MRAP, IRGM, MUC19, TMEM74B, TTBK1, MPZL2, GPKOW, CDK20, GABRD, PLA2G4B, GPRC5A,
MEIOB, ETV7, GPR150, BHMT, PLA2G10, TIE1, AOC2, SPAG1, SFTA2, GPAT2, SLC22A6, RPH3A, UPK1B, SIDT1, MYL7, CHST5, IGIP, CNTN2, RAB7B, LPA, GRM2, SLA, NMBR, PRSS22, IFT74,
PEX11G, NAALAD2, CCDC102A, FZD6, PTCHD4, RNF180, RBMS3, FYCO1, FAN1, GLIS1, CCL28, ZBTB22, MEX3B, FOXO6, SMIM18, KLK10, RADX, C1QTNF6, KCNE5, CD164L2, ADAMTS9, USP9X, NMD3, IRAG1, DCPH1,
TCTN3, KCNT2, H2AC16, PRRC1, SENP2, DNAJA4, IDO1, HMGA2, CACUL1, DENND4B, PIP5K1C, WSB1, BCL7C, XYLT2, METAP1D, SLC25A37, TRMT61B, SACM1L, SUPT3H, CYP3A5, VAMP2, ETFA, PLBD1, PHACTR1, LRRC4B,
IQCJ, ZFP82, LRRC41, CTNNAL1, DDX49, SNAPC4, ZDHHC19, UNC119B, LNX2, AK5, SCRN3, SPOCK1, NPW, OBI1, ALDH9A1, RAD52, RHOT2, SERAC1, COX7A2, HECW1, TBC1D26, IGFBP7, TMEM200C, SFRP1, KCNK13,
GRIN3B, TRNP1, BACE1, MICB

Decreased expression (172):
SLC41A2 MSR1 RNFT1 RNF40 VGLL3 APOM FKBP9 VWA5B1 SULT2B1 FAAH WSCD2 USP25 NUDT8 COL4A3 ZNF502 USE1 BID SPTAN1 UBE2L6 BACH1 FJX1 AGA RB1CC1 HSPA1A TRIM72
MYRIP MAP4K1 DNAI2 LINGO3 PPP1R3D RGPD5 FOXO4 CDC42EP1 SNX22 MYO1H ZBTB12 NOS3 FSTL3 SWSAP1 TIMP4 FAM13C ADAMTS18 TINCR MUC1 B3GALT2 MS4A15 C1QTNF12 ADCK5 ANGPTL2 LGALS3
MANSC1 GBX2 SPTB DGKQ C2orf81 LXN FBRS ACKR3 MCF2 CFAP61 PABPC1L2A FAM50B CRYBB1 UFSP1 GCH1 OPLAH CACNG4 DTX3 FBXL22 KLK14 WFDC8 SMTNL2 OR56A1 FAM43B PKLR
CALY FKBPL DCAF12L1 OCA2 SLC41A3 PCDHGC3 TNFRSF25 GAGE10 GDF5 TBC1D9 FLAD1 NPM3 TADA3 AP4M1 CATSPERG EIF5AL1 PHYHIP BAIAP2L2 SYDE1 LRRC34 ZNF692 SAXO6 ZNF277 DDX3X GART
HENMT1 SPSB1 ALG10 TGFBR3 FANCE ZNF10 MED1 PTGES3 DCTN2 GPR3 ZBTB49 ERCC3 TMEM234 SLC35C1 SMIM30 H2BC9 PHF5A TMEM150C RABL2B SPTBN2 NLGN2 RASGRP1 ZIK1 CCDC169 PTBP1
RUBCN COL13A1 BCS1L IMP4 RPL39L PPP2R5C LMO3 WWOX SSR2 TXNDC5 PAK1 GTPBP8 SLC25A10 MAST3 MRPL14 OPA3 GDF11 ID1 NDUFS8 ECHDC1 LMNB1 UBE2C MYBL2 COMMD10 NECTIN3
THAP12 TYSND1 ALG5 ENTR1 STRIP1 FOXO3 PUS3 SPIN2B ZNF786 SAPCD2 KLHL11 TRIM9 FAM124B TMEM201 GLIPR1L1 AFG2A ASTN2 SLC25A6 ZBED1 RBBP7 GABRP TCEAL7
